Gene list: Org25543
Species: Homo sapiens
Database: Enrichr library Proteomics Drug Atlas 2023
Set type: proteins whose abundance changes after treatment with a compound
Resource: https://www.nature.com/articles/s41587-022-01539-0

Up-regulated or higher (146):
- GPN3 (GPN-loop GTPase 3)
- SLC9B2 (solute carrier family 9 member B2)
- TMEM263 (transmembrane protein 263)
- ODF2L (outer dense fiber of sperm tails 2 like)
- UNC13C (unc-13 homolog C)
- LGALSL (galectin like)
- AXIN2 (axin 2)
- VMA22 (vacuolar ATPase assembly factor VMA22)
- PPP1R16A (protein phosphatase 1 regulatory subunit 16A)
- MIIP (migration and invasion inhibitory protein)
- ALDOA (aldolase, fructose-bisphosphate A)
- SLC25A39 (solute carrier family 25 member 39)
- DBI (diazepam binding inhibitor, acyl-CoA binding protein)
- DEPDC1 (DEP domain containing 1)
- SPHK2 (sphingosine kinase 2)
- CACHD1 (cache domain containing 1)
- CLCN3 (Cl-/H+ antiporter 3)
- ALMS1 (ALMS1 centrosome and basal body associated protein)
- PLPP2 (phospholipid phosphatase 2)
- ZGRF1 (zinc finger GRF-type containing 1)
- CIC (capicua transcriptional repressor)
- CRPPA (CDP-L-ribitol pyrophosphorylase A)
- CNNM1 (cyclin and CBS domain divalent metal cation transport mediator 1)
- PPP1R12B (protein phosphatase 1 regulatory subunit 12B)
- CD46 (CD46 molecule)
- KLF10 (KLF transcription factor 10)
- RCE1 (Ras converting CAAX endopeptidase 1)
- GATC (glutamyl-tRNA amidotransferase subunit C)
- KLHL27 (kelch like family member 27)
- SLC35F6 (solute carrier family 35 member F6)
- MFAP3 (microfibril associated protein 3)
- CASTOR2 (cytosolic arginine sensor for mTORC1 subunit 2)
- SLC25A28 (solute carrier family 25 member 28)
- POLQ (DNA polymerase theta)
- INPP5J (inositol polyphosphate-5-phosphatase J)
- PLD6 (phospholipase D family member 6)
- CSNK1G2 (casein kinase 1 gamma 2)
- DOT1L (DOT1 like histone lysine methyltransferase)
- NPRL2 (NPR2 like, GATOR1 complex subunit)
- PIGX (phosphatidylinositol glycan anchor biosynthesis class X)
- ZNF623 (zinc finger protein 623)
- GPRC5C (G protein-coupled receptor class C group 5 member C)
- ARHGAP23 (Rho GTPase activating protein 23)
- AZGP1 (alpha-2-glycoprotein 1, zinc-binding)
- CISD3 (CDGSH iron sulfur domain 3)
- DTNA (dystrobrevin alpha)
- FCHO1 (FCH and mu domain containing endocytic adaptor 1)
- GALNT13 (polypeptide N-acetylgalactosaminyltransferase 13)
- RGN (regucalcin)
- ASNS (asparagine synthetase (glutamine-hydrolyzing))
- AKT1S1 (AKT1 substrate 1)
- PHLDB3 (pleckstrin homology like domain family B member 3)
- PIGA (phosphatidylinositol glycan anchor biosynthesis class A)
- NEBL (nebulette)
- PECR (peroxisomal trans-2-enoyl-CoA reductase)
- ZFP90 (ZFP90 zinc finger protein)
- CMC1 (C-X9-C motif containing 1)
- SLC39A14 (solute carrier family 39 member 14)
- PUS3 (pseudouridine synthase 3)
- TANC2 (tetratricopeptide repeat, ankyrin repeat and coiled-coil containing 2)
- KMT5A (lysine methyltransferase 5A)
- GPD1 (glycerol-3-phosphate dehydrogenase 1)
- CTDNEP1 (CTD nuclear envelope phosphatase 1)
- CCDC110 (coiled-coil domain containing 110)
- CEMIP (cell migration inducing hyaluronidase 1)
- RXRG (retinoid X receptor gamma)
- TET2 (tet methylcytosine dioxygenase 2)
- SELENOI (selenoprotein I)
- MRPL18 (mitochondrial ribosomal protein L18)
- GK (glycerol kinase)
- GCH1 (GTP cyclohydrolase 1)
- ENTPD5 (ectonucleoside triphosphate diphosphohydrolase 5)
- ENO1 (enolase 1)
- NHEJ1 (non-homologous end joining factor 1)
- DPF1 (double PHD fingers 1)
- IER5L (immediate early response 5 like)
- SLC38A12 (solute carrier family 38 member 12)
- FANCL (FA complementation group L)
- NUDT14 (nudix hydrolase 14)
- GPANK1 (G-patch domain and ankyrin repeats 1)
- NDUFS6 (NADH:ubiquinone oxidoreductase subunit S6)
- RCN2 (reticulocalbin 2)
- POLR2M (RNA polymerase II subunit M)
- SCAND1 (SCAN domain containing 1)
- CELSR2 (cadherin EGF LAG seven-pass G-type receptor 2)
- ARHGAP32 (Rho GTPase activating protein 32)
- RTN2 (reticulon 2)
- IFITM3 (interferon induced transmembrane protein 3)
- FLNB (filamin B)
- SMIM19 (small integral membrane protein 19)
- TUBB4A (tubulin beta 4A class IVa)
- CCDC90B (coiled-coil domain containing 90B)
- RBM4B (RNA binding motif protein 4B)
- NCOA4 (nuclear receptor coactivator 4)
- SLC1A4 (solute carrier family 1 member 4)
- BCLAF3 (BCLAF1 and THRAP3 family member 3)
- CD63 (CD63 molecule)
- OGFRL1 (opioid growth factor receptor like 1)
- MED22 (mediator complex subunit 22)
- CRIPT (CXXC repeat containing interactor of PDZ3 domain)
- OTUD7A (OTU deubiquitinase 7A)
- ADCY5 (adenylate cyclase 5)
- SH3BGRL2 (SH3 domain binding glutamate rich protein like 2)
- ALAS1 (5'-aminolevulinate synthase 1)
- MAN2C1 (mannosidase alpha class 2C member 1)
- THSD4 (thrombospondin type 1 domain containing 4)
- MPV17L2 (MPV17 mitochondrial inner membrane protein like 2)
- ARG2 (arginase 2)
- CELSR1 (cadherin EGF LAG seven-pass G-type receptor 1)
- PYGM (glycogen phosphorylase, muscle associated)
- BRD8 (bromodomain containing 8)
- GLRX2 (glutaredoxin 2)
- PDE6D (phosphodiesterase 6D)
- MBLAC2 (metallo-beta-lactamase domain containing 2)
- ZDHHC23 (zDHHC palmitoyltransferase 23)
- ZNF600 (zinc finger protein 600)
- ANKRD12 (ankyrin repeat domain 12)
- CHD8 (chromodomain helicase DNA binding protein 8)
- SNX29 (sorting nexin 29)
- JAK3 (Janus kinase 3)
- ZBTB48 (zinc finger and BTB domain containing 48)
- ZNF624 (zinc finger protein 624)
- MAP3K1 (mitogen-activated protein kinase kinase kinase 1)
- NUDT18 (nudix hydrolase 18)
- NQO1 (NAD(P)H quinone dehydrogenase 1)
- SEPTIN4 (septin 4)
- UVRAG (UV radiation resistance associated)
- RNF170 (ring finger protein 170)
- PLEKHG2 (pleckstrin homology and RhoGEF domain containing G2)
- TTLL4 (tubulin tyrosine ligase like 4)
- AGO1 (argonaute RISC component 1)
- TMT1B (thiol methyltransferase 1B)
- CCNY (cyclin Y)
- DLST (dihydrolipoamide S-succinyltransferase)
- INO80E (INO80 complex subunit E)
- PIP (prolactin induced protein)
- CD55 (CD55 molecule (Cromer blood group))
- EME1 (essential meiotic structure-specific endonuclease 1)
- WDR25 (WD repeat domain 25)
- MSRB2 (methionine sulfoxide reductase B2)
- FBXL15 (F-box and leucine rich repeat protein 15)
- ANGPTL4 (angiopoietin like 4)
- SLC9A6 (solute carrier family 9 member A6)
- SLC7A11 (solute carrier family 7 member 11)
- NES (nestin)
- LMF1 (lipase maturation factor 1)

Down-regulated or lower (143):
- LAMA3 (laminin subunit alpha 3)
- IFNGR1 (interferon gamma receptor 1)
- MXRA7 (matrix remodeling associated 7)
- GFOD1 (Gfo/Idh/MocA-like oxidoreductase domain containing 1)
- MYH15 (myosin heavy chain 15)
- TCHP (trichoplein keratin filament binding)
- JOSD1 (Josephin domain containing 1)
- SLC4A11 (solute carrier family 4 member 11)
- ARMCX5 (armadillo repeat containing X-linked 5)
- LMCD1 (LIM and cysteine rich domains 1)
- ZSWIM7 (zinc finger SWIM-type containing 7)
- GMIP (GEM interacting protein)
- SS18 (SS18 subunit of BAF chromatin remodeling complex)
- ZNF669 (zinc finger protein 669)
- BCL7A (BAF chromatin remodeling complex subunit BCL7A)
- SOCS6 (suppressor of cytokine signaling 6)
- NSUN4 (NOP2/Sun RNA methyltransferase 4)
- ZC3H14 (zinc finger CCCH-type containing 14)
- MAGED2 (MAGE family member D2)
- KDF1 (keratinocyte differentiation factor 1)
- GCAT (glycine C-acetyltransferase)
- PDLIM5 (PDZ and LIM domain 5)
- ZBTB44 (zinc finger and BTB domain containing 44)
- OVCA2 (OVCA2 serine hydrolase domain containing)
- IGFBP3 (insulin like growth factor binding protein 3)
- AGAP3 (ArfGAP with GTPase domain, ankyrin repeat and PH domain 3)
- LSM11 (LSM11, U7 small nuclear RNA associated)
- ZC4H2 (zinc finger C4H2-type containing)
- LYSMD2 (LysM domain containing 2)
- METTL26 (methyltransferase like 26)
- DCUN1D3 (defective in cullin neddylation 1 domain containing 3)
- EPOP (elongin BC and polycomb repressive complex 2 associated protein)
- GPATCH2L (G-patch domain containing 2 like)
- MCM9 (minichromosome maintenance 9 homologous recombination repair factor)
- ZNF551 (zinc finger protein 551)
- UBE2F (ubiquitin conjugating enzyme E2 F (putative))
- S100A3 (S100 calcium binding protein A3)
- BHLHA15 (basic helix-loop-helix family member a15)
- BAG4 (BAG cochaperone 4)
- CCNQ (cyclin Q)
- TMEM177 (transmembrane protein 177)
- MRPS2 (mitochondrial ribosomal protein S2)
- HK3 (hexokinase 3)
- WDR54 (WD repeat domain 54)
- DDX11 (DEAD/H-box helicase 11)
- SC5D (sterol-C5-desaturase)
- MED19 (mediator complex subunit 19)
- ZNF496 (zinc finger protein 496)
- ALDH1B1 (aldehyde dehydrogenase 1 family member B1)
- MCRIP2 (MAPK regulated corepressor interacting protein 2)
- RPUSD4 (RNA pseudouridine synthase D4)
- TPM4 (tropomyosin 4)
- DENND2D (DENN domain containing 2D)
- PPT1 (palmitoyl-protein thioesterase 1)
- CSTF2 (cleavage stimulation factor subunit 2)
- DDA1 (DET1 and DDB1 associated 1)
- CLTA (clathrin light chain A)
- BBS1 (Bardet-Biedl syndrome 1)
- ALKBH2 (alkB homolog 2, alpha-ketoglutarate dependent dioxygenase)
- HBA1 (hemoglobin subunit alpha 1)
- DUSP4 (dual specificity phosphatase 4)
- SLC5A3 (solute carrier family 5 member 3)
- BMP4 (bone morphogenetic protein 4)
- SOS2 (SOS Ras/Rho guanine nucleotide exchange factor 2)
- ERICH5 (glutamate rich 5)
- NDOR1 (NADPH dependent diflavin oxidoreductase 1)
- ACTN4 (actinin alpha 4)
- MASTL (microtubule associated serine/threonine kinase like)
- ZNF627 (zinc finger protein 627)
- ANKRD26 (ankyrin repeat domain 26)
- LYPLA2 (lysophospholipase 2)
- ATP1A4 (ATPase Na+/K+ transporting subunit alpha 4)
- TPRG1L (tumor protein p63 regulated 1 like)
- CISD1 (CDGSH iron sulfur domain 1)
- CDC42EP3 (CDC42 effector protein 3)
- FIZ1 (FLT3 interacting zinc finger 1)
- TYMP (thymidine phosphorylase)
- EPHA1 (EPH receptor A1)
- ADGRA3 (adhesion G protein-coupled receptor A3)
- COQ9 (coenzyme Q9)
- YAP1 (Yes1 associated transcriptional regulator)
- SEMA4G (semaphorin 4G)
- CDA (cytidine deaminase)
- FUNDC1 (FUN14 domain containing 1)
- EREG (epiregulin)
- CIAO3 (cytosolic iron-sulfur assembly component 3)
- CHKB (choline kinase beta)
- RPUSD3 (RNA pseudouridine synthase D3)
- RABL3 (RAB, member of RAS oncogene family like 3)
- LIPA (lipase A, lysosomal acid type)
- PEX19 (peroxisomal biogenesis factor 19)
- NDUFAF6 (NADH:ubiquinone oxidoreductase complex assembly factor 6)
- P3H2 (prolyl 3-hydroxylase 2)
- MTARC2 (mitochondrial amidoxime reducing component 2)
- NTHL1 (nth like DNA glycosylase 1)
- WASF3 (WASP family member 3)
- ERBB4 (erb-b2 receptor tyrosine kinase 4)
- YBX3 (Y-box binding protein 3)
- MMADHC (metabolism of cobalamin associated D)
- TLE5 (TLE family member 5, transcriptional modulator)
- ASAH1 (N-acylsphingosine amidohydrolase 1)
- ZDHHC3 (zDHHC palmitoyltransferase 3)
- ADCK1 (aarF domain containing kinase 1)
- PPTC7 (protein phosphatase targeting COQ7)
- DHRS2 (dehydrogenase/reductase 2)
- AFAP1L1 (actin filament associated protein 1 like 1)
- NARF (nuclear prelamin A recognition factor)
- ZNF146 (zinc finger protein 146)
- FBXO45 (F-box protein 45)
- TTLL5 (tubulin tyrosine ligase like 5)
- CISD2 (CDGSH iron sulfur domain 2)
- PET117 (PET117 cytochrome c oxidase chaperone)
- DERPC (DERPC proline and glycine rich nuclear protein)
- DESI1 (desumoylating isopeptidase 1)
- ANKRD10 (ankyrin repeat domain 10)
- RUSC2 (RUN and SH3 domain containing 2)
- ADGRL1 (adhesion G protein-coupled receptor L1)
- ETV6 (ETS variant transcription factor 6)
- BACH1 (BTB domain and CNC homolog 1)
- NENF (neudesin neurotrophic factor)
- SERF2 (small EDRK-rich factor 2)
- PPAT (phosphoribosyl pyrophosphate amidotransferase)
- RAD54L (RAD54 like)
- GOLGA4 (golgin A4)
- FAAH (fatty acid amide hydrolase)
- RHBDD2 (rhomboid domain containing 2)
- SEC22A (SEC22 homolog A, vesicle trafficking protein)
- CDKAL1 (CDKAL1 threonylcarbamoyladenosine tRNA methylthiotransferase)
- TP73 (tumor protein p73)
- MNT (MAX network transcriptional repressor)
- MUTYH (mutY DNA glycosylase)
- GPSM1 (G protein signaling modulator 1)
- SNAP47 (synaptosome associated protein 47)
- UGCG (UDP-glucose ceramide glucosyltransferase)
- TMEM63A (transmembrane protein 63A)
- YDJC (YdjC chitooligosaccharide deacetylase homolog)
- CBX3 (chromobox 3)
- BOD1 (biorientation of chromosomes in cell division 1)
- RAD23B (RAD23 nucleotide excision repair protein B)
- LENG1 (leukocyte receptor cluster member 1)
- SDHB (succinate dehydrogenase complex iron sulfur subunit B)
- CCDC85B (coiled-coil domain containing 85B)
- UBE2C (ubiquitin conjugating enzyme E2 C)
